Ducts P8 Gfi1Cre Gfi1 GSE85519 1
Mus musculus, Enrichr library RNAseq Automatic GEO Signatures Mouse

Study: GSE85519
Set type: genes differentially expressed between conditions of a GEO RNA-seq study

Up-regulated or higher (250):
Slc9a2, Borcs6, Tpd52l1, Mgat3, Hcls1, Fam174b, Cdr2, Helz2, Eci3, Aox2, Xntrpc, Cd38, C3, Sertad1, Gm12928, Gm9625, Abcb1a, Spp1, Gvin4, Cdt1, Sfrp4, Rgcc, Mkx, Pgap6, Klhl25,
Alas2, Mmp13, Gm10384, Ahcyl, Dgkh, Ltf, Pcdhgb7, Mzb1, Shpk, Actr5, Phex, Pgam2, BC100530, Ehd2, Wfikkn1, Tek, Rab40b, Stard3, Gm28036, Rbpj-ps3, Zbtb5, Tal1, 9930111J21Rik1, 1600014C10Rik, Gm45062,
Rassf7, Prob1, Sytl4, Dapk2, Acacb, Parp12, Nudt6, Scml4, Slc5a3, Pip4k2c, Pcdhac2, Ebpl, Pigg, Rabl2, Rasl11a, Slc15a4, Siglece, Pdk4, Tmem54, Mxd4, Adgrg3, Mpzl1, Rhag, Kif19a, A2m,
Gm44790, Orai1, Rgs3, Zfp526, Emb, Evi2b, Gypa, Sec22c, Fat2, Taf6, Rangap1, Spta1, Dio2, Mogs, Ccdc194, Tut4, Mknk2, Grem1, Msx2, Gorasp1, Dnaaf5, Ccr2, Hdac1, Rad50, Ptprk,
Msn, Dtx2, Btk, Strap, Tagap, Serpine3, Lrg1, Abcd1, Hs2st1, Lingo3, Efhc2, Xlr4a, Gcn1, Irf7, Plac8, Ipo13, Samhd1, Ankhd1, Fam177a2, Gm43302, Vdr, Epop, Bbs7, S100a9, Irf1,
Tmprss13, Uty, Lrrk1, Mcm5, Lbp, Chd9, Kdm5d, Mki67, Rbm38, Wdfy4, Rin3, Hspa1l, Sav1, Ermap, Uhrf2, Plekho2, Hba-a2, Atp6v0d2, Nat8f2, Gm26566, Pigx, Stat1, Col4a5, Slc16a9, Rab43,
Spn, Tas1r3, Zfp236, Lpcat3, Mepe, Ngp, Nek2, Pacc1, Cd79a, Pacsin2, Mgat2, Col22a1, Inpp5d, Hbb-bt, Fgr, Fabp4, Inmt, Eif2s3y, H2aj, Rrm2, Fbxw8, Dock2, Gm12397, E2f2, Unc119b,
Gpr35, Noxred1, Plbd1, Slc4a1, Eif2b2, Fads6, Lyn, Padi1, Tasp1, Rbm12b1, Slk, Tnrc6b, Gm31520, Ankk1, Lcn2, Prss8, Mpo, Sla, Hemgn, Entpd3, Plekhf1, Slc26a4, Slc25a37, Tmie, Taf4,
Cfap46, Aggf1, Nr2f6, Trmo, 4931440P22Rik, Ddx3y, Fam151b, Hp, Rab11fip5, Mid1-ps1, Fam13a, Ripk4, Ptdss2, Gm45234, Nab1, Mxra7, Extl1, Rilpl1, Fzd2, Irx6, Card11, Gm8730, Eya3, Rsph3a, Gvin1,
Tlr6, Srprb, S1pr2, RP23-325D10.3, Lyz2, Hba-a1, Zfp862-ps, Slfn8, Dusp15, Mfsd11, Bhmt, Coro1a, Cpt1b, Zfp7, Haus3, Prr11, Rspo3, Aox4, Slc66a2, Rnaset2a, Cdc42ep1, Fbln1, Kcne1, Ptpn12, Nfam1

Down-regulated or lower (250):
Cd4, Ppfia3, P2rx7, Rpl5, Yju2b, Trim67, Gjd2, Syt7, Zfp595, Tmed5, Cd209f, Nrxn1, Zfp946, Chchd7, Slc35f1, Fgfbp3, Sec61g, Gltp, Smn1, 1500009L16Rik, Elapor1, Sgip1, AC152063.15, Kcnh5, Nmi,
Stx1b, Fbxo41, Sema6a, Gdap1l1, Srp19, Vbp1, Map1a, Synpr, Snhg11, Sox11, Grin2b, Atp5f1e, Opn1sw, Kcna2, Ccdc62, Mpp3, Gpc6, Apba1, Rps19-ps3, Manbal, Gal3st1, Pcdhga5, Gtpbp8, Ndufv3, Diras1,
Lin37, Rnf157, Myl6b, Zfp709, Cwc22, Tbc1d7, Stra6, Unc13a, Cdcp2, Hsd17b7, Iqsec3, Sema3e, Catsperg1, Sil1, Camk4, Ydjc, Rit2, GM20425, Haghl, Psd, Kcnq3, Chrm3, Cacng5, Mapt, Cd209g,
Arl2, Crlf2, Rps27rt, Naip1, Slc16a3, Sema4g, Xpa, Tunar, Nav2, Map1lc3a, Rims3, Il18, Rtn2, Prkcb, Stmn4, Exoc5, Smim10l2a, Gata3os, Alox8, Pcdha2, Coro2b, Meaf6, Kcnq2, Cdh9, Nos2,
Gm8203, Lgals1-ps2, Idi1, Tmsb15b2, Kcnc3, Pcnx2, Musk, Ptges3l, Borcs7, Gtf2h3, Nefh, Gpr156, Neurl1b, Or2q2-ps1, Idi1-ps1, Klf5, Gm14226, Vsnl1, Clip3, Sh3kbp1, Dnajc6, 1500011B03Rik, B3gat1, Pcdhb12, Adam1a,
Gvin2, Kdm6a, Gm26992, Rell2, Kcnc1, Atp6v0e2, 2610528J11Rik, Ppp1ccb, Agap2, Lrrc71, Mtcl3, Prokr1, Jph4, Ca10, Yipf5, Mctp2, Cpne9, Slc10a4, Brinp1, Gmds, Pakap, Chchd1, RP23-281F13.1, Gm20521, Gm42878,
Dpm1, Pnldc1, H4c12, Eef1a2, Acaa1b, Cntn2, Phf24, Gm10123, Zfp708, Ptprn2, Zfp932, Tmem278, Vwa5b2, Tvp23a, Mab21l1, Clcn6, Cirbp, Mfap1a, Orc4, Mapk8ip2, Mroh7, Fam163b, Cabp2, Lars2, Lipo3,
Krt1, Tmem132e, Erhrt-ps, Rnf208, Eif2s3x, Lsamp, Ttpa, Stard4, Gatc, Tmsb10, Scrt1, Cmss1, Wdr74, GM21750, Mettl15, Gm6166, Gtpbp6, Coa7, Tppp3, Cggbp1, Gm28438, Cplx1, Camk2b, Ncs1, Atp6v1g2,
Nat8f5, Cacna2d3, Rph3a, Tcf7l2, Ndc80, Csdc2, Scrt2, Grin2d, Cpne1, Kcnt1, Dynlrb1, Abhd10, Bend7, Hmga1, Ahcy, Cnr1, Rplp0, Cd59a, Mro, Ttc9b, Tmem191, Pak6, Ablim2, Klhdc8a, Kcp,
Cacna1a, Mettl8, Nnat, Mrpl40, Cacna1b, Nalf1, Pianp, Ina, Dpysl2, Rab3c, Duox2, Stac2, B230307C23Rik, Cbx8, Gsk3b, Cnbd2, Faim2, Vamp1, Pvalb, Diablo, Anapc15, Grik1, Gata3, Tmem169, Ccdc107
